Organism: Homo sapiens
Source: Enrichr library LINCS L1000 Chem Pert Consensus Sigs
Set type: genes differentially expressed after treatment with a drug or compound
Resource: https://maayanlab.cloud/sigcom-lincs/#/Download

Up-regulated or higher (245):
AASDHPPT, ABHD6, ACP5, ACTA1, ADI1, ADO, ALDH2, ALDOB, ALG6, ANPEP, ANXA1, APOL3, AQP3, ARG2, ARHGDIB, ASPN, ATF1, ATP6V1D, BASP1, BBOX1, BEX1, BGN, C1QL1, C5AR1, CA11,
CA3, CALCRL, CAP2, CARHSP1, CAST, CCK, CCL4, CCNB2, CD14, CD200, CD40, CD52, CD8A, CDC20, CDC25B, CDC42EP3, CES2, CFI, CHGB, CHI3L1, CLEC10A, CLEC7A, CLGN, CLU, CPS1,
CPVL, CRISP3, CRNN, CRYAB, CSRP1, CTNNA2, CTNND1, CTSB, CYCS, CYP2E1, CYP3A5, DBF4, DCX, DNTT, DPYD, DUSP2, DUSP5, EVI2A, FGL2, FIS1, FOSL2, FOXG1, FXYD2, GAPDH, GAS1,
GBP2, GC, GCAT, GCH1, GIMAP4, GIMAP6, GNAI1, GOLM1, GPD1L, GPNMB, GPR17, GRB14, GRIA2, GRWD1, GSDME, GSTA1, GSTK1, GUCY1A1, GZMA, GZMK, HAUS7, HEY1, HLA-DMB, HLA-DPA1, HLA-DPB1,
HLA-DQB1, HMGB1, HOXB2, HOXC6, HSPH1, ID1, ID3, IFI44, IFITM2, IFITM3, IFRD2, IFT27, IGFBP1, IGFBP5, ISYNA1, KCNJ16, KCNK3, KDR, KRAS, KRT13, KRT15, KRT18, LAP3, LDB2, LEF1,
LGALS2, LPAR6, LY6E, LY6H, MAFB, MAGEA12, MAGEA3, MAGEA6, MAGEH1, MARCKSL1, MDK, MGP, MSLN, MSMB, MYH10, MYH2, MYOT, NBL1, NDC80, NDUFA6, NEK2, NPTX2, NPY, NR4A1, NR4A2,
NRGN, NTS, NUDT11, NUDT4, NUP85, NUSAP1, OARD1, OXCT1, PACSIN3, PCDH8, PCP4, PDE2A, PDE8B, PDK4, PDLIM3, PDLIM5, PEG10, PFKM, PIN1, PKIA, PLA2G7, PLAAT1, PLAAT4, PLBD1, PLEKHO1,
PLK2, PLN, PLPPR1, PNMA8A, POLDIP2, PPT1, PSMB3, PTN, PTP4A1, PTS, PUDP, RAB31, RAI2, RAP2A, RAPGEF4, RARRES1, RARRES2, RBP1, REEP1, RGS4, RHCG, ROBO1, RPA3, RRAGD, RRM2,
RTN1, SALL1, SCG3, SCG5, SCN3A, SCO2, SERPINA1, SGK1, SIDT2, SIRT3, SLC2A3, SLC38A1, SLC3A1, SLC47A1, SLC7A7, SLPI, SMC1A, SPARCL1, SPRR3, SRGN, ST6GAL1, STIMATE, SUPV3L1, SYNE2, TARBP1,
TAX1BP3, TBC1D31, TBL1X, TBXA2R, TCEAL2, TDO2, TIE1, TM4SF4, TMEM106C, TMSB15A, TOP2A, TRAF4, USP13, WASF1, WT1, ZFPM2, ZNF185, ZNF266, ZNF331, ZWINT

Down-regulated or lower (246):
LAIR1, KIF3B, CYB5R2, COL14A1, TFF3, HSD17B2, MX2, GPA33, CLEC3B, PGRMC2, MAP3K8, CISH, LGALS1, TYRP1, OLFML1, RBMS1, RAB32, HLA-B, CACNA2D2, RNASE3, RHOBTB3, EDN3, BMPR1A, CFTR, ERBB4,
AKR1C2, TESC, RUNX3, CTSG, PHF20, TNS3, EPCAM, SLC7A11, CPA3, PSMB4, EPS8, TXN, CORO2A, CDC42SE1, MAN1A1, SEMA3G, SSPN, PCSK5, AKR1C3, TPSB2, ADIPOQ, NPRL2, ITGAV, PLPPR4, PRSS12,
DNAJA3, ACKR3, FNDC3B, EGLN3, SPTBN1, LSM5, MBNL2, MBP, EIF5A, RUNX1, HACD3, SLIT3, CEMIP, CD248, ABCA1, TRMT2B, NOTCH2NLA, FABP4, MYB, RPS4Y1, PLTP, DSP, FBLN2, SDC4, TRAF3IP2,
KIT, HAL, NRIP3, BSPRY, SELPLG, ALOX5AP, PSG5, RHOH, ME1, ADAMTS1, FNBP1, S100B, CCR7, LITAF, CCP110, MCF2L, AHCYL1, TSPYL5, DHRS2, NPIPB3, ASPH, RPS6KA2, TBL1XR1, ABCG1, LPIN1,
ABCA8, MAB21L1, ESRP1, DHDDS, COL15A1, PSMD10, CST6, RASSF2, IKZF1, ACKR4, FASN, DDX3Y, UGDH, TENT5A, CD36, TRH, ELAVL1, INSR, CFD, SEC62, NTAN1, COL3A1, ITIH5, MLEC, MMP19,
UGT2B15, LIMCH1, SERPINB2, KRT20, CLTC, P4HB, IGF1, TASOR2, PLPP3, MAP7, GDE1, LAMA2, CA6, MECOM, EPB41L4B, DHCR7, ZNF652, CANX, NBPF10, PKP2, FBN1, PBX3, KRT2, PLA2G15, DCTD,
LPAR1, AACS, SEMA3C, PLIN1, TNXB, RPS5, SYNC, IL6, GLI2, CDH1, PRAME, GPX2, WFDC1, GAB2, ACSBG1, SET, MLXIP, CCN5, DCN, TPSAB1, RET, CTSK, ERMP1, TUFT1, PLAC8,
ISOC1, HBB, CA2, MGLL, PLPP2, PLOD2, CELF2, RFX5, LAMA3, AQP4, TBCA, KDM5D, NDNF, ITM2C, PDE3B, HEBP2, LRRC37A3, CHD1L, HEATR1, EIF1AY, COL4A2, QSOX1, SCD, GAS6, DIPK1A,
SLC17A5, ARHGEF40, STAR, TFRC, TIMP3, CIDEA, ANKRD28, HMOX1, PMP22, MT1G, DHRS9, SRPX, AKR1C1, SEMA3A, KPNA6, SH3BGRL, TNIP1, MYO1B, DRAM1, DAAM2, LIF, ISLR, TMEM63A, PPARG, AHCYL2,
JAG1, TNFAIP8, IGF2R, DDX21, HSPA2, CALML3, ANK2, PLA2G2A, ACKR1, RALGDS, TGFBR3, RNF114, COL4A5, PLAGL1, CRIP1, DHCR24, RPS6KA5, ENAH, UGT2B17, ADCY7, FLG

Gene set: SA-1938740
